Organism: Homo sapiens
Source: Enrichr library LINCS L1000 Chem Pert
Set type: genes differentially expressed after treatment with a drug or compound
Resource: https://clue.io/

Up-regulated or higher (74):
NELL2, CDKN1C, TSC22D1, SSBP2, GRB7, GARRE1, CD55, COMT, BCL2L1, BCL2L13, FXYD3, MXI1, SLC25A46, ABCG1, LGALS3BP, LBH, APOBEC3G, TCF7L2, CFD, ZKSCAN1, SELENBP1, LEF1, RGS10, KAT6B, DAB2,
CD9, SERPINB1, CREM, MXRA5, GALNT7, SPDEF, PLCB4, TXNIP, HSD17B11, IFIT3, PHF11, SRPX, CEACAM6, IRS1, TKTL1, RPL36, PCMTD2, PAPSS2, HLA-DQA1, CD59, MLPH, TRIM2, AMIGO2, S100P, ESR1,
IFITM1, DUSP5, SCGB1D2, TRD, IFI27, SCGB2A1, CD44, RTN2, WDR45, HBD, ASMTL, TRAF5, PLEKHA5, DNAJC12, DEPTOR, ATF3, BNIP3L, SNHG32, NR4A2, PDGFA, MVP, SCNN1A, VPS28, HNMT

Down-regulated or lower (94):
ABAT, ACTG2, AGT, AK4, ANP32E, APOA1, ARHGDIA, ARPP21, ATAD2, ATP1A2, AURKA, BEX1, BIRC5, BUB1, CA12, CALR, CCNA2, CCR2, CDC20, CDC25A, CDC42, CDK1, CDKN3, CENPA, CEP55,
CHI3L1, CKS2, CXCL8, DEPDC1, DLGAP5, DTL, EFEMP1, EIF5, ESPL1, FABP7, FEN1, FGFR3, FOXG1, FRZB, GINS2, GPX3, GTSE1, HLA-DQA1, HLA-DQB1, HMMR, HSPH1, IGL, IL1RN, INSIG1, JPT1,
KIF20A, KPNA2, LMNB1, LMO4, MAPK6, MCM10, MELK, MKI67, MYBL2, NCAPH, NEB, NEK2, PCDH9, PLA2G2A, PLK1, PLN, PRC1, RPS4Y1, RRM2, RTN1, SCD, SDC2, SLC35F2, SMC4, SORBS1,
SPC25, SPP1, SRSF6, TAC1, TACC3, TCL1A, TF, TMEM97, TOP2A, TPX2, TUBA4A, TUBG1, TYMS, UBE2C, UBE2S, UCHL1, YKT6, ZW10, ZWINT

Set: LJP006 SKBR3 24H-ZSTK-474-0.37
